# Tranilast_NCI-H1792

Organism: Homo sapiens
Source: Harmonizome dataset Tahoe Therapeutics Tahoe 100M Perturbation Atlas
Set type: drug perturbation
Association: gene-drug perturbation associations by differential expression of gene following drug perturbation
Measurement: gene expression by RNA-seq

Tranilast perturbation in NCI-H1792 cell line (Tahoe Therapeutics)

Increased expression (100):
HSPA5, FNDC3B, KDM3A, CDH13, WAC, ZFAND3, ANKRD11, PARD3, UBR5, SDK1, HNRNPA2B1, INTS6, USP3, RABGEF1, MKLN1, ASH1L, KCNMA1, SOD2, NAP1L1, ATP13A3, CDC73, EXT1, MAP4K4, PTK2, ZSWIM6,
AADAC, SP100, EEF1A1, TPT1, DHX15, VCL, PSMD14, MARCHF6, EPS8, TXNRD1, PEAK1, COL12A1, RAB8B, JMJD1C, POTEF, RNF145, TBL1XR1, UBE2E2, PUM1, PPP2R2A, HELZ, SSBP2, RPL35A, NUFIP2, YWHAZ,
OGA, ATXN1, DYRK1A, FUS, KCTD16, LRPPRC, ITCH, TRA2A, USP15, APP, SMG7, NEK7, HNRNPK, ACTR3, QKI, NUP58, ARL8B, CTNNA1, AP3S1, FOXJ3, PUM2, STAU1, MCL1, NCKAP1, GFPT2,
UBA6, PID1, GNB1, WNT2B, ARHGAP32, SIK3, OSBPL9, IFRD1, PFKFB4, HSPA9, ABI1, MAP4, LRRFIP2, GCLC, ATG7, RAB3GAP1, DIAPH2, TRAF3, RBM33, CNOT4, ERN1, YWHAE, G3BP1, KCMF1, DENND4A

Decreased expression (100):
- AKAP12 (A-kinase anchoring protein 12)
- GAPDH (glyceraldehyde-3-phosphate dehydrogenase)
- VIM (vimentin)
- CD55 (CD55 molecule (Cromer blood group))
- HSP90B1 (heat shock protein 90 beta family member 1)
- MT2A (metallothionein 2A)
- IGFBP3 (insulin like growth factor binding protein 3)
- GOLGA4 (golgin A4)
- PDE4D (phosphodiesterase 4D)
- TMSB10 (thymosin beta 10)
- LOX (lysyl oxidase)
- GRB10 (growth factor receptor bound protein 10)
- OSMR (oncostatin M receptor)
- ARHGAP5 (Rho GTPase activating protein 5)
- ITGA2 (integrin subunit alpha 2)
- LRRFIP1 (LRR binding FLII interacting protein 1)
- CXCL8 (C-X-C motif chemokine ligand 8)
- STC1 (stanniocalcin 1)
- GPRC5A (G protein-coupled receptor class C group 5 member A)
- BASP1 (brain abundant membrane attached signal protein 1)
- MEF2A (myocyte enhancer factor 2A)
- FTH1 (ferritin heavy chain 1)
- ZEB2 (zinc finger E-box binding homeobox 2)
- RPS19 (ribosomal protein S19)
- RPL36 (ribosomal protein L36)
- ETV6 (ETS variant transcription factor 6)
- KTN1 (kinectin 1)
- P4HB (prolyl 4-hydroxylase subunit beta)
- EIF1 (eukaryotic translation initiation factor 1)
- KMT2E (lysine methyltransferase 2E (inactive))
- ANGPTL4 (angiopoietin like 4)
- LMAN1 (lectin, mannose binding 1)
- NRP1 (neuropilin 1)
- RPS21 (ribosomal protein S21)
- RPL18 (ribosomal protein L18)
- RPS12 (ribosomal protein S12)
- RPL32 (ribosomal protein L32)
- PTPN12 (protein tyrosine phosphatase non-receptor type 12)
- KDM2A (lysine demethylase 2A)
- AKAP9 (A-kinase anchoring protein 9)
- RPS6 (ribosomal protein S6)
- KLF6 (KLF transcription factor 6)
- PTPRR (protein tyrosine phosphatase receptor type R)
- PFN1 (profilin 1)
- SERPINE2 (serpin family E member 2)
- PAPPA (pappalysin 1)
- DOCK5 (dedicator of cytokinesis 5)
- ZFP91 (ZFP91 zinc finger protein, atypical E3 ubiquitin ligase)
- CDCP1 (CUB domain containing protein 1)
- RPL17-C18orf32 (RPL17-C18orf32 readthrough)
- VEGFC (vascular endothelial growth factor C)
- SERPINB1 (serpin family B member 1)
- RPL12 (ribosomal protein L12)
- ABCA1 (ATP binding cassette subfamily A member 1)
- ITPR1 (inositol 1,4,5-trisphosphate receptor type 1)
- RPS3 (ribosomal protein S3)
- TSPAN5 (tetraspanin 5)
- CHD1L (chromodomain helicase DNA binding protein 1 like)
- ZC3H12C (zinc finger CCCH-type containing 12C)
- TFPI2 (tissue factor pathway inhibitor 2)
- MAGI2 (membrane associated guanylate kinase, WW and PDZ domain containing 2)
- MARCKS (myristoylated alanine rich protein kinase C substrate)
- PSD3 (pleckstrin and Sec7 domain containing 3)
- DPYD (dihydropyrimidine dehydrogenase)
- RNF24 (ring finger protein 24)
- FN1 (fibronectin 1)
- ADM (adrenomedullin)
- EGR1 (early growth response 1)
- HAS2 (hyaluronan synthase 2)
- RPL34 (ribosomal protein L34)
- MAP1B (microtubule associated protein 1B)
- NPC1 (NPC intracellular cholesterol transporter 1)
- ANTXR2 (ANTXR cell adhesion molecule 2)
- PHLDA1 (pleckstrin homology like domain family A member 1)
- ANKIB1 (ankyrin repeat and IBR domain containing 1)
- MYO9A (myosin IXA)
- CCDC88A (coiled-coil and HOOK domain protein 88A)
- LGALS1 (galectin 1)
- RPS29 (ribosomal protein S29)
- NR3C1 (nuclear receptor subfamily 3 group C member 1)
- COXFA4L3 (cytochrome c oxidase associated subunit FA4L3)
- YEATS2 (YEATS domain containing 2)
- GLCCI1 (glucocorticoid induced 1)
- ZBTB20 (zinc finger and BTB domain containing 20)
- TMEM165 (transmembrane protein 165)
- PITPNC1 (phosphatidylinositol transfer protein cytoplasmic 1)
- RPLP2 (ribosomal protein lateral stalk subunit P2)
- DCBLD2 (discoidin, CUB and LCCL domain containing 2)
- SLC38A1 (solute carrier family 38 member 1)
- MRPS6 (mitochondrial ribosomal protein S6)
- SYNJ2 (synaptojanin 2)
- SLC6A6 (solute carrier family 6 member 6)
- RND3 (Rho family GTPase 3)
- NLRP1 (NLR family pyrin domain containing 1)
- GSTP1 (glutathione S-transferase pi 1)
- ZMYND8 (zinc finger MYND-type containing 8)
- NPAS2 (neuronal PAS domain protein 2)
- NIPBL (NIPBL cohesin loading factor)
- SYAP1 (synapse associated protein 1)
- SLC41A2 (solute carrier family 41 member 2)
